Set: AKT2 KNOCKOUT MOUSE GSE19079 SAMPLE 1983
Species: Mus musculus
Database: KEA3, kinase perturbations GEO library
Content: genes that change after a single kinase is perturbed (GEO study)

Genes (232):
Shld1, 1200016E24RIK, Tcim, Atp5mj, Carnmt1, 3930401B19Rik, Abracl, Ackr3, Acot13, Actc1, Actg1, Adprhl1, Akt2, Alas2, Anapc13, Ap4s1, Apoe, Aqp1, Asnsd1, Atp2a2, Atp5f1b, Atp5mc1, AY036118, Bag1, BC023105,
BC094435, Bnip3, Bod1, Bri3, C1qc, Ccl6, Ccn2, Ccng1, Cd74, Cebpd, Chchd1, Chpt1, Ciao2a, Cox7a2l, Coxfa4, Cpxm2, Crip1, Csde1, Cyc1, Ddit4, Des, Dhrs7c, Dnajb9, Doc2g, Drap1,
Dstn, E430024C06RIK, Eef1b2, Eif4a1, Entpd4, Ero1a, Errfi1, F13a1, F2r, Faf1, Fau, Frmd5, Ftl1, Ftl2-ps, Gabarap, Ghitm, Ginm1, Rps18-ps6, Gm10268, Gm10269, Gm10709, Gm12191, Taf9-ps, Gm12481, Gm13363,
Gm19579, Iqschfp, Gm3150, Gm3916, Gm4076, Gm6402, Gm8225, Gm8894, Gng11, Gpx1, Gpx3, Gpx4, H2-Aa, H2-Eb1, H2-L, Hacd1, Hint1, Hsp90b1, Hspa5, Hspa8, Ier3, Ifitm2, Ifitm3, Immp1l, Iscu,
Ivns1abp, Jak1, Kdg4, Lamp1, LOC100044627, LOC100048552, Lrtm1, Ly6c1, Ly6a, Lyve1, Lyz1, Lyz2, Manf, Mapkapk2, Mat2b, Mb, Mgp, Mgst3, Mlf1, Ifi211, Mospd1, Mrpl23, Mt1, Mt2, Myl2,
Mylk3, Ndufa2, Ndufb7, Nppb, Optn, Pcp4l1, Pdcd5, Pdk4, Perp, Pfn1, Phyh, Picalm, Pigp, Plac9, Plin3, Ppia, Ppif, Prdx2, Psmc3, Psme1, Ptgds, Rabac1, Rack1, Rbm7, Retreg1,
Rgcc, Rgs5, Rhob, Rnaset2a, Rpl10, Rpl10a, Rpl11, Rpl12, Rpl13, Rpl17-ps10, Rpl18, Rpl21, Rpl22, Rpl27, Rpl31-ps12, Rpl32, Rpl34, Rpl35, Rpl36, Rpl36a, Rpl36al, Rpl38, Rpl3l, Rpl6, Rpl7,
Rpl7a, Rpl9, Rplp0, Rplp1, Rps10, Rps11, Rps15, Rps15a, Rps16-ps2, Rps17, Rps18, Rps19, Rps21, Rps23, Rps24, Rps25, Rps27a, Rps27l, Rps27rt, Rps28, Rps3a1, Rps6-ps2, Rps6-ps4, Rps8, Rps9,
Rpsa, S100a1, S1pr1, Sec61g, Selenok, Selenop, Selenow, Sgk1, Slc25a5, Snrnp27, Snrpe, Sord, Sparc, Sqstm1, Srgn, Tbcb, Timm10, Timp3, Tinagl1, Tle5, Tmem256, Tmsb4x, Tnnc1, Ttll1, Tuba1a,
Tuba1b, Twf2, Txndc17, Uba52, Ube2d3, Ugp2, Ybx3
